CPC013 MCF7 6H-BRD-K69852452-10.0
Homo sapiens, Enrichr library LINCS L1000 Chem Pert

Set type: genes differentially expressed after treatment with a drug or compound
Resource: https://clue.io/

Up-regulated or higher (222):
HBB, STUM, CREB1, ATG4B, PRC1, CNPY2, HLA-DQB1, UTP14A, GRN, NALF1, MTTP, CALM3, CHD8, ADRA2A, ITGB3, ALDH3A1, FSCN1, SMNDC1, C5, AKR1B1, ERG, AQP1, DSG2, SYNGR3, BTN2A2,
CARMIL1, ARHGEF3, GLP2R, HMGA2, CACNG4, ETV2, CRAT, ITGA4, FBXL12, APOE, KLHL21, NOP16, GOLGA1, EIF2B3, C21orf91, DBH, ATP2B1, RITA1, UBE3B, HLF, MIA2, NABP1, MELK, EDEM3, CASP8,
CRB1, ZC3H7B, CAPN10, HSP90B1, APOA1, DPM2, LIG3, DYNC1LI2, ATP11A, STIMATE, PPAN, CLU, ATN1, LOX, NR0B2, BCLAF1, IVNS1ABP, GPR107, DKFZP434A062, ZWILCH, DPYSL3, SPACA9, KIRREL1, PRCP, CD81,
PRY, ANKRD12, STMN1, CFH, C1QB, BBX, HNRNPAB, LHPP, DMWD, EPOR, GABRB3, CPD, AURKA, NRP2, PTK2B, HNF4G, FOXC2, BSPRY, ZWINT, APEH, POU5F1P4, ADCYAP1, HOMER2, MPIG6B, CCDC59,
CEP76, IGF2R, HSPG2, MYOZ2, ATP6V1E1, ACSBG1, UBE2C, CCR9, ZXDB, PTPN18, DCAF10, PKP3, APBA1, FAAP100, ADH5, BNC2, IL17RC, ARID1A, PLCE1, PDIA3, TAF4, LAP3, ZXDC, SH3BP5, HEMK1,
C1QA, CEP68, ANXA2P1, SIRT3, CCL25, BOP1, LOXL1, AMDHD2, APPBP2, LILRA6, ZNF586, ABCF2, BCAT2, ANXA2P2, EPS8L1, ARHGAP35, CYTH1, PPIL2, CACNG5, FAM153A, DDX28, CD44, AP2S1, CRY2, BCAN,
ENSA, CAPRIN1, APOO, ASRGL1, STK38, PRAF2, CHMP1B, SLC25A13, DICER1, CYLD, C11orf71, ARHGAP33, PRKAG2, TLCD3A, TNK2, REEP5, PAN2, REG1CP, NREP, SPIDR, RBM6, OR10J1, GYG2, EP300, CIAO3,
AKIRIN2-AS1, CPS1, CRTC3, ARL6IP1, TBC1D1, HOXA1, TFDP2, FAH, NR0B1, AASS, JPT2, COL10A1, CRKL, LARP1, ERLIN1, CCL17, ATP2B3, CDHR1, ELAVL1, DTL, CDC40, ATP6V0A2, TCP10L3, COL1A1, GPR22,
DCLK1, AKR1A1, FAM149B1, CENPI, CYP2J2, KNL1, IGFALS, BTD, NOTCH1, SMC1A, BMP8A, HNF1A, CCND1, KHDRBS3, GLRX3, FAIM, EN1, ESR1, DDX31, CASKIN2, CLN3, ARIH1

Down-regulated or lower (79):
AASDHPPT, ADK, ADO, AKAP13, ALDOC, AOX1, ARHGAP26, ARID4B, ARL1, ARL6IP4, ASMT, ATP2A3, ATP6V0C, ATP6V0E1, ATP9A, BABAM2, BAD, BBS10, BEND5, CASP3, CCDC33, CCDC40, CCHCR1, CCL22, CD33,
CD3G, CD4, CDS2, CENPN, CLEC4A, CLUL1, CNIH1, CNOT4, COPB2, CTNNA1, CTSD, CTSE, CTTN, DAXX, DCBLD2, DCP1A, DCPS, DDB2, DENND1A, DYNLL1, EBP, EEF1D, EIF1, ETF1, FGFR2,
FLJ11292, GAS2L1, GNA12, GNPAT, GPR161, HAND2, HCG4B, HOXD10, HPN, HUS1, IFIT5, ISL1, JMJD6, LPGAT1, NALF2, NRXN2, PFKL, POP4, PUM2, RETREG1, SESN1, SKIC2, SPAG7, ST7, SUGCT,
TAX1BP1, TLE1, TMCO1, TMEM268
